Organism: Homo sapiens
Source: Enrichr library LINCS L1000 Chem Pert
Set type: genes differentially expressed after treatment with a drug or compound
Resource: https://clue.io/

Up-regulated or higher (58):
- AAK1 (AP2 associated kinase 1)
- ADGRB1 (adhesion G protein-coupled receptor B1)
- AK2 (adenylate kinase 2)
- ALDH3A2 (aldehyde dehydrogenase 3 family member A2)
- AP3S2 (adaptor related protein complex 3 subunit sigma 2)
- APOC4 (apolipoprotein C4)
- ARHGAP15 (Rho GTPase activating protein 15)
- ARPP19 (cAMP regulated phosphoprotein 19)
- ASIC2 (acid sensing ion channel subunit 2)
- ASMT (acetylserotonin O-methyltransferase)
- ATP6V0E1 (ATPase H+ transporting V0 subunit e1)
- ATP6V1D (ATPase H+ transporting V1 subunit D)
- BABAM2 (BRISC and BRCA1 A complex member 2)
- BAHD1 (bromo adjacent homology domain containing 1)
- BLVRB (biliverdin reductase B)
- CACNA1E (calcium voltage-gated channel subunit alpha1 E)
- CAPN10 (calpain 10)
- CASP10 (caspase 10)
- CCL17 (C-C motif chemokine ligand 17)
- CHCHD7 (coiled-coil-helix-coiled-coil-helix domain containing 7)
- CLDN14 (claudin 14)
- CLN5 (CLN5 lysosomal BMP synthase)
- COPA (coat protein complex I subunit alpha)
- CRB1 (crumbs cell polarity complex component 1)
- CTBP2 (C-terminal binding protein 2)
- DICER1 (dicer 1, ribonuclease III)
- DKK3 (dickkopf Wnt signaling pathway inhibitor 3)
- DSG2 (desmoglein 2)
- EHD1 (EH domain containing 1)
- EIF2D (eukaryotic translation initiation factor 2D)
- FLAD1 (flavin adenine dinucleotide synthetase 1)
- FLT1 (fms related receptor tyrosine kinase 1)
- GJD2 (gap junction protein delta 2)
- HAX1 (HCLS1 associated protein X-1)
- HBB (hemoglobin subunit beta)
- HCN2 (hyperpolarization activated cyclic nucleotide gated potassium and sodium channel 2)
- HLF (HLF transcription factor, PAR bZIP family member)
- HSPH1 (heat shock protein family H (Hsp110) member 1)
- ISYNA1 (inositol-3-phosphate synthase 1)
- MELK (maternal embryonic leucine zipper kinase)
- MIF (macrophage migration inhibitory factor)
- NALF2 (NALCN channel auxiliary factor 2)
- NOSIP (nitric oxide synthase interacting protein)
- NTRK2 (neurotrophic receptor tyrosine kinase 2)
- PIGB (phosphatidylinositol glycan anchor biosynthesis class B)
- PLAAT1 (phospholipase A and acyltransferase 1)
- PRLH (prolactin releasing hormone)
- REX1BD (required for excision 1-B domain containing)
- RFC5 (replication factor C subunit 5)
- SH3BP5 (SH3 domain binding protein 5)
- SLC37A4 (solute carrier family 37 member 4)
- SPATA6 (spermatogenesis associated 6)
- SQOR (sulfide quinone oxidoreductase)
- TCERG1 (transcription elongation regulator 1)
- TMCC1 (transmembrane and coiled-coil domain family 1)
- TRPM3 (transient receptor potential cation channel subfamily M member 3)
- TSC22D3 (TSC22 domain family member 3)
- UBE2J1 (ubiquitin conjugating enzyme E2 J1)

Down-regulated or lower (39):
- ADRA1A (adrenoceptor alpha 1A)
- AIMP1 (aminoacyl tRNA synthetase complex interacting multifunctional protein 1)
- ALOX5AP (arachidonate 5-lipoxygenase activating protein)
- ATP6V0A1 (ATPase H+ transporting V0 subunit a1)
- BRAP (BRCA1 associated protein)
- C1orf56 (chromosome 1 open reading frame 56)
- COPS7B (COP9 signalosome subunit 7B)
- CPD (carboxypeptidase D)
- CYP2A7P1 (cytochrome P450 family 2 subfamily A member 7 pseudogene 1)
- DLEC1 (DLEC1 cilia and flagella associated protein)
- DR1 (down-regulator of transcription 1)
- DTNA (dystrobrevin alpha)
- ERAP1 (endoplasmic reticulum aminopeptidase 1)
- FAM234B (family with sequence similarity 234 member B)
- GAPDH (glyceraldehyde-3-phosphate dehydrogenase)
- GTF2H2B (general transcription factor IIH subunit 2B (pseudogene))
- H2BC8 (H2B clustered histone 8)
- HAVCR1 (hepatitis A virus cellular receptor 1)
- IL16 (interleukin 16)
- ITGA2B (integrin subunit alpha 2b)
- ITGB4 (integrin subunit beta 4)
- JMJD7 (jumonji domain containing 7)
- KIRREL1 (kirre like nephrin family adhesion molecule 1)
- LOX (lysyl oxidase)
- MTCL1 (microtubule crosslinking factor 1)
- NOS3 (nitric oxide synthase 3)
- NR0B2 (nuclear receptor subfamily 0 group B member 2)
- NR4A2 (nuclear receptor subfamily 4 group A member 2)
- OTOF (otoferlin)
- PLCB3 (phospholipase C beta 3)
- PLXNB2 (plexin B2)
- PPP6R1 (protein phosphatase 6 regulatory subunit 1)
- PRKCI (protein kinase C iota)
- PTMA (prothymosin alpha)
- SNHG20 (small nucleolar RNA host gene 20)
- SOS2 (SOS Ras/Rho guanine nucleotide exchange factor 2)
- TBC1D1 (TBC1 domain family member 1)
- TM4SF1 (transmembrane 4 L six family member 1)
- WASHC3 (WASH complex subunit 3)

Gene list: CPC015 HT29 6H-albendazole-10.0
